# BRD-K51313569_palbociclib_MDAMB231_24_h_0.04_um

Organism: Homo sapiens
Source: Harmonizome dataset LINCS L1000 CMAP Signatures of Differentially Expressed Genes for Small Molecules
Set type: small molecule perturbation
Association: gene-small molecule associations by differential expression of gene following small molecule perturbation
Measurement: gene expression by L1000 assay

Increased expression (28):
- 1060P11.3
- ADGRG2 (adhesion G protein-coupled receptor G2)
- ALDOC (aldolase, fructose-bisphosphate C)
- ARHGAP29 (Rho GTPase activating protein 29)
- CHGB (chromogranin B)
- DLK1 (delta like non-canonical Notch ligand 1)
- GPX3 (glutathione peroxidase 3)
- GSTM3 (glutathione S-transferase mu 3)
- GYG2 (glycogenin 2)
- IFI27 (interferon alpha inducible protein 27)
- ISG15 (ISG15 ubiquitin like modifier)
- ITM2A (integral membrane protein 2A)
- KRT19 (keratin 19)
- LAPTM5 (lysosomal protein transmembrane 5)
- LGALS3BP (galectin 3 binding protein)
- MAGED1 (MAGE family member D1)
- NR2F6 (nuclear receptor subfamily 2 group F member 6)
- PECAM1 (platelet and endothelial cell adhesion molecule 1)
- PIR (pirin)
- RAC2 (Rac family small GTPase 2)
- RNASET2 (ribonuclease T2)
- SCNN1A (sodium channel epithelial 1 subunit alpha)
- SNAP25 (synaptosome associated protein 25)
- SST (somatostatin)
- TGFBR2 (transforming growth factor beta receptor 2)
- TIMP3 (TIMP metallopeptidase inhibitor 3)
- TSPAN7 (tetraspanin 7)
- VWF (von Willebrand factor)

Decreased expression (40):
ANP32E, APOBEC3B, ASF1B, ASPM, ATAD2, BAZ1A, CCNA2, CCNE2, CDCA3, CDK1, CENPA, CENPF, CEP55, ECT2, EPHA3, EZH2, FANCI, FOXM1, H4C3, HMMR, HOXA10, KCNN4, KIF20A, MELK, NCAPG2,
NDC80, NEK2, NETO2, NUSAP1, PBK, PLK1, PRC1, PRR15L, RACGAP1, RFC2, RRM2, S100A8, SMC2, TACC3, TOP2A
